# ACTR3B

Organism: Homo sapiens
Source: CM4AI KOLF21J CRISPRi Gene Perturbation Atlas, Harmonizome

Up-regulated genes (226):
ABCB1, ACP4, ADAM2, ADAMTSL5, ADGRF1, ADORA2B, ADRB1, AGGF1, AGRN, AGXT2, AK3, ALDH3A1, ALDH3B1, ALKBH6, AOC3, APOF, ARMC12, ARMS2, ARNT, ATF7IP, ATOH7, ATP6V0D2, B3GNT6, BCAS1, BMP8B,
BNIP3, BPIFC, BSX, BTBD19, C10orf90, C17orf78, C1orf87, C3orf80, C4orf50, C7orf57, C8orf48, CAPS, CATSPER3, CD2AP, CDSN, CETP, CFAP206, CGA, CGB7, CHRDL2, CHRFAM7A, CHRM1, CIB4, CLEC18B, CLEC7A,
CLIC5, CLK4, CNTNAP4, COL25A1, CPLANE2, CPSF4L, CRHBP, CRYBB3, CSF2, CSKMT, CTSE, CYP2A6, CYSRT1, DBH, DEPDC1, DFFB, DIRAS3, DLG1, DNAI7, DSG4, EFCAB9, ELL3, EMILIN1, F2RL3, FAM161B,
FAM167B, FAM221B, FAM90A1, FBXO9, FGFR3, FNDC1, FNDC9, FRK, G6PC1, GABRA5, GAL3ST2, GALNT5, GALNTL5, GGN, GJD3, GLUD2, GLYATL2, GP1BA, GPR183, GPR62, GPX5, GRXCR2, H2BC3, HCAR1, HRCT1,
IL5RA, ITPKA, KANSL1L, KCNJ10, KCNK9, KIAA2013, KL, L3MBTL4, LAX1, LECT2, LGALS7B, LHX9, LINC02798, LOC112694756, LOXL4, LPAR5, LST1, LY75, MAP3K7CL, MAPK9, METTL25, MISP, MMEL1, MORC1, MORC3,
MPZL1, MRLN, MROH2B, MYF6, MYLK2, MYOCOS, NACA2, NECTIN4, NFKB2, NPLOC4, NTN5, NUDT11, NUDT12, NYAP2, NYX, OAF, ODF1, OR51M1, OR52E5, OR56A4, OR5B2, OSR2, PCCA, PDE4B, PITPNA,
PKIB, PLA2G2A, PLEK2, PLVAP, POLR1E, POTEE, POTEJ, POU3F4, POU4F3, PPDPFL, PPIE, PRDM13, PRKCE, PRR16, PSD2, PSORS1C1, PTHLH, PTPRC, R3HDML, RAPSN, REP15, RHOXF2, RNF14, ROPN1, RPP25L,
S100B, SALL4, SAMHD1, SCGN, SCN2A, SCRG1, SCYL2, SDC4, SDS, SEMA5B, SETDB1, SIGLECL1, SLC10A3, SLC10A6, SLC22A24, SLC22A25, SLC4A10, SOWAHB, STX11, STX17, SULF1, SYNE3, TAS2R31, TCEA3, TCN1,
TDRD6, TEX19, TGM1, TKTL1, TMEM120B, TMEM191B, TMEM255A, TMEM273, TMEM45B, TNFSF8, TPH1, U2AF1L4, UBQLNL, VAMP8, VAX2, VCX2, VNN2, WNT8B, XXYLT1, ZACN, ZAR1, ZC2HC1B, ZFP92, ZNF431, ZNF534,
ZNF582
